GSE42805,GSE42811 2 V 3 COCAINE MOUSE
Mus musculus, Enrichr library RummaGEO DrugPerturbations 2025

Study: GSE42805, GSE42811
Set type: genes differentially expressed after treatment with a drug or compound
Resource: https://rummageo.com/

Up-regulated or higher (1145):
Katnb1, Myo18a, Hnrnpul1, Rnpepl1, Trpv4, Srebf2, Paqr3, Nsmaf, Tnk2, Pigt, Snrpa, Fbxw8, Ahnak, Klhl34, Clpb, Mark2, Cul7, Muc6, Atg2a, Dpf1, Eml5, Sf3b4, Sf1, B3gnt8, Elavl3,
Ralgapa2, Inpp5a, Trim32, Slc39a3, Arhgef18, Carm1, Dus3l, Zfhx3, Cdc42bpg, Zdhhc14, Dact2, Sp9, Tmem198, Slc16a8, Med12, Polrmt, Med9, Grina, Zfp503, Fam193a, Dnmt3a, Atxn1, Arhgap35, Zfyve26, Prr12,
Emc1, Ttc16, Phc2, Zbtb47, Hip1r, Mprip, Fkbp8, Dhx38, Tenm2, Trim62, Elmo2, Ell, Qtgal, Zfpm1, Ino80b, Lrp4, Erbb2, Cysrt1, Tmem276, D630045J12Rik, Sptb, Rapgef1, Zc3h12d, Map1b, Bsn,
Cplane1, Unc13a, Cbx4, Ca11, Taok2, Nbas, Grpr, Man2a2, Eef2, Sphk2, Fbxl19, Lamc1, Rhbdd2, Alg10, Irf2bpl, Ttc24, Sympk, Trmt2a, Ramp2, Arhgef10l, Wwc1, Dnm1, Pgls, Chst12, Fcho1,
Galnt18, Nup210, Dhx35, Adgrb2, Sik3, Cacna1e, Slc25a28, Tkfc, Chadl, Foxk1, Tnrc6c, Atxn2l, Hcn2, Polg, Fbxl15, Med13l, Matn4, Slc26a1, Fasn, Rap1gap, Dtnb, Kiss1r, Abcc5, Ripor1, Atn1,
Plxnb1, Mif, Tubgcp6, Ubald1, Dpp9, Crocc, Shfl, Anapc2, Spire2, Ksr2, Cpt1c, Rab11fip3, Slc24a4, Tmem259, Ephb6, Slc7a4, Ahdc1, Zmiz1, Lrfn3, Edc4, Wnt1, Lss, Myh9, Smim41, Hgs,
Lca5l, Wdr18, Rrbp1, Pnpla2, Mapre3, Fgd1, Jakmip3, Fbll1, Shq1, Usp22, Jrk, Vps9d1, Chd4, Arhgef19, POM121C, Wdr59, Slc16a10, Scaf4, Tent4a, Sirt6, Cdk5rap2, Nprl3, Adnp, Zc3h4, Dlgap3,
Lrrn2, Vasn, Tet2, Madd, Dgkq, Pcsk1n, Ier5l, Ap2b1, Cdc42bpb, Bicral, Naa38, Ap5b1, Arhgef10, Dhx16, Syvn1, Tmem131l, Src, Foxo6, Neurl1a, Gtpbp1, Ano8, Tmem201, Lrrc26, Mast2, Flt4,
Sstr4, Elfn2, Pcnx1, Ccdc85c, Hid1, Szt2, Ift140, Prex1, Tns1, Nol9, Nr1d1, Neurl4, Trpc7, Tymp, Saa4, Trim46, Rnf208, Ss18l1, Cacna1i, Npc1, Ddx11, Zswim1, Keap1, Wdr13, Gne,
Loxl1, Clcn2, Lrp10, ZNF358, Ep400, B4galnt4, Casz1, Rtn1, Slc27a1, Igf1r, Ercc1, Jph3, Col6a1, Foxg1, Nova2, Taf4, Zbtb48, Ptprf, Cmip, Tshz1, Slc37a1, Nid2, Cluh, Zbtb45, Nisch,
Akt1, Tbc1d10b, Aldh2, Sap25, Gnaz, Fchsd1, Arid1a, Hcfc1, Dapk3, Ift172, Agap1, Fbxl6, Fbxo41, Slc6a4, Akt2, Lamc3, Vars1, Ptpn5, Spred3, Proser1, Eif3l, Sf3b5, Kcnh2, Ring1, Rnf123,
Pianp, Ppp6r1, Cacnb1, Cxxc1, Myh7b, Iqsec1, Flii, Bag6, Nos1ap, Zfhx2, Fam171a2, Abcb9, Srrm2, Dlg5, Plekha5, Celf5, Tmem200b, Zbtb8a, Ap5z1, Atp1a4, Urgcp, Sez6l2, Hdac6, Pcnx2, Caskin1,
Zer1, Pkmyt1, Mier2, Dyrk1b, Slc6a20b, Entrep3, Slc22a17, H2ax, Brpf3, Zfp219, Klhl3, Grin1, Abca2, Pold1, Stxbp2, Tecpr2, Tmem132e, Nphp4, Nf1, Eef1a2, Sbno2, Agrn, Zswim4, Adgrb1, Sart3,
Fbxl17, Thbs3, Abhd17c, Fry, Rfx1, Sec24c, Zcchc14, Disp1, Cit, P4htm, Neurl1b, Sh2b3, Nup58, Znrd2, Gmeb2, Pcsk4, Mapkbp1, Pdlim7, Gga1, Arhgef17, Fam234a, Hps1, Hexd, Slc25a42, Pum1,
Pcsk7, Focad, Uhmk1, Ccdc92, Sema4b, Upf1, Adgrl1, Numbl, Wdfy3, Zfp319, Scrt2, Tro, Catsper4, Rnf31, Ppfia4, Inpp4a, Gps1, Lrtm1, Gnai2, Prdm15, Carmil3, C2cd5, Wdtc1, Alkbh7, Gatad2a,
Mppe1, Lrp5, Spns1, Gtf3c1, Pelp1, Bpifc, Mc2r, Sfi1, Ubqln2, Slit3, Map3k4, Dtx1, Repin1, Cd300lg, Mpp2, Pdzd4, Atp9b, Tmem131, Ralgds, Ankdd1a, Pcdhgb1, Traf7, Cacna1a, Gpr25, Arhgap26,
Crtc2, Tenm4, Hacd4, Usp19, Trmt61a, Furin, Mocs1, Kat6b, Slc38a10, P3h1, Polr2a, Cope, Mapk8ip3, Sgsm2, Cant1, Tgfb1, Nol6, Slc22a23, L1cam, Ajm1, Fam78b, Mical3, Lingo3, Rcc2, Has1,
Ubxn11, Tmem39b, Aff3, Strn4, Gna11, Srcap, Coro2b, Wscd2, Hspa12b, Lrtm2, Tpcn1, Cachd1, Anapc5, Zfp532, Sh2d5, Coro7, Fxyd1, Arhgap33, Med16, Inha, Ciita, Srf, Zmiz2, Phf1, Gmppb,
Fhip2b, Gcn1, Tbck, Usp5, Mtor, Ripk4, Crebbp, Pkn1, Sec24b, Vwf, Palm, Dnajb12, KIAA1958, Rnf44, Slc38a12, Btbd2, Zfp668, Zfp628, Xrcc3, Sult2b1, Epg5, Abhd8, Llgl1, Ogdh, Pcdh1,
Safb2, Unc79, Ank3, Ccdc187, Hsdl1, Atp1a3, Dapk1, Kdm4a, Ipo4, Zswim8, Zfp865, Frem2, Wdr38, Nup188, Itgb4, Pik3r4, Dop1b, Ube2o, E4f1, Mgat5b, Tnpo2, Slc9b2, Slc46a2, Pogz, Plin1,
Dnm2, Cnnm1, Tmem240, Galnt2, Trrap, Lrp1, Lrrc73, Kdm6b, Ptger1, Thop1, Cog7, Rab40c, Fntb, Ski, Skic2, Ncor2, Sbf1, Ip6k3, Tmem115, Trim41, Rpap1, Gna12, Wdr24, Btbd17, Mfn2, Gpc1,
Rad9a, Atp11a, Kif1a, Plk5, Ankrd16, Cacna1d, Gal3st3, Cnnm3, pc, Pik3c2b, Atp13a2, Pacs1, Actb, Syngap1, Shank3, Cacna1b, Snrnp70, Rbfox2, Slc4a3, Tsc2, Atp5f1d, Rbm10, Adamts3, Elovl1, Ptprm,
Cc2d1a, Lhfpl4, Bscl2, Myo16, Tmcc2, Acr, Pitpnm1, Pkd1, Mrtfb, Ehmt2, Dpysl4, Dcdc2b, Notch1, Slc9a1, Celsr1, Dennd4b, Dclk2, Ece1, Crip2, Garem2, Ttyh3, Hspg2, Uckl1, Sgsm1, Rin1,
Setd1b, Gbf1, Ptk7, Ephb1, Cacng8, Bcl9l, Gsn, Ppp2r5b, Vps18, Actg1, Ipo8, Srgap1, Fgfr1, Arhgdia, Ehmt1, Fyco1, Celsr2, Dmwd, Peak1, Tgfbr3l, Sema3f, Crtc1, Stk11, Copg1, Myo9b,
Pcnt, Dnaaf5, Paxip1, Dvl2, Pik3r2, Nedd4l, Fzr1, Rexo1, Mrpl4, Pias4, Esrra, Lrrc4b, Fgfr3, Anks6, Ipo13, Traf3ip2, Clasp1, Borcs8, Chpf, Tecpr1, Tle4, Ap1b1, Map2k2, Ints15, Cpxm1,
Iqsec2, Bmp1, Trappc9, Afap1, Mcc, Man2b1, Cul9, Tgfbr3, Helz2, Puf60, Mast3, Herc2, Capn15, Fbxo31, C1qtnf4, Ctbp1, Dmbt1, Tln1, Cmklr1, Rps6ka2, Nlgn3, Ambra1, Zbtb20, Ndufs8, Nos3,
Tnrc18, Oaf, Lpin1, Por, Tpsg1, Nr2f6, Pde2a, Trim28, Ubap2l, Dph1, Trio, Cad, Atg9a, Zfp672, Atf7ip, Ube4b, U2af2, Ep300, Nfatc2, Tmem143, Vstm2l, Tyro3, Ric1, Irs2, Hectd4,
B4galt3, Top3b, Dgat1, Drd2, Fhod1, Ap2a2, Tesk1, Foxp3, Zmym3, Fbxo21, Extl3, Ccdc97, Atp13a1, Dagla, Agap2, Mllt6, Ryr1, Ncoa6, Ankrd10, Lmtk3, Cntfr, Abcg1, Atp2b2, Dchs1, Ppp6r2,
Grm4, Vgf, Zdhhc18, Lrrc47, P3h3, Gps2, Sec16a, Zfp523, Khsrp, Asic4, Isyna1, Pomt1, Fam43a, Igf2bp3, Pabpc1l2b, Mapk8ip2, Pick1, Epb41, Fam43b, Jup, Scrib, R3hdm4, Slc12a5, Cic, Arhgef7,
Camta2, Ubap2, Sidt2, Mapk8ip1, Pm20d2, Scarb1, Ap1m1, Gabrp, Wdr81, Papln, Klf13, Flnb, Chchd10, Mtcl2, Grin2c, Sppl2b, Matk, Plxna4, Mark1, Znrf3, Foxo1, Nckipsd, Auts2, Zfp710, Crat,
Prss55, Supt5, Plekha6, Nrxn2, Flna, Slc8a2, Cers1, Cpsf1, Nup214, Ercc4, Drc4, Flrt1, Dlg4, Radil, Cpne5, Nacc1, Snph, Klhl26, Snd1, Ip6k1, Pcif1, Arhgap39, Mospd3, Trerf1, Kcnh4,
Tfip11, Tanc2, Tulp3, Slc6a1, Icam5, Igf2r, Tom1l2, Mn1, Prr7, Srrt, Aatk, Triobp, Jag2, Cacna1c, Arhgap40, Bahcc1, Supt6, Dlgap4, Adcy5, Ncdn, Klf16, Scap, Ecm1, Tysnd1, Elk4,
Rpl12, Trim8, Sarm1, Sema6b, Ccer1, Epha8, Zfp771, Adam15, Wnk2, Grtp1, Mgrn1, Dhx34, Tmem63c, Inf2, Tmem150b, Gnb2, Ttc7, Plec, Mib2, Fzd5, Tmem94, Zfp653, Daglb, Slc32a1, Nle1,
Rtl1, Dusp8, Myo7a, Celf4, Fscn1, Kit, Bcr, Osbpl7, Prrc2a, Dpysl2, Slc12a9, Lrwd1, Notch3, Ttbk2, Abcc1, Ltbp4, Pfkl, Tmem8b, Rimbp2, Fbxw5, Ptprn, Hdhd5, Tmprss9, Caskin2, Trappc10,
Irf2bp1, Degs2, Sp2, Xkr6, Ablim2, Cdh22, Endog, Adck5, Scaf1, Ptov1, Rnase12, H1f10, Sf3a2, Cacna1h, Pnpla6, Ttyh2, Pitpnm2, Zmynd8, Tln2, Fbxl18, Epas1, Polr3a, Atp9a, Slc68a1, Nrg2,
Men1, Tmem271rt, Gdpd5, Slc16a3, Eif3f, Arv1, Gabpb2, Dync1h1, Klhl36, Per3, Pcnx3, Kmt2b, Kmt2d, Ankfy1, Kcnt1, Wbp1l, Ap3d1, Bicra, Npas2, Insm1, Ddx49, Clptm1, Ncan, Sap130, Asic1, H2aj,
Mta1, Apoe, Elapor1, Ntrk3, Arid1b, Celsr3, Dip2b, Actn4, C2cd2l, Nphs1, Exosc4, Slc9a5, Rasl10b, Dennd1a, Poldip3, Rnft2, Mef2d, Tmem121, Ncln, Ehd1, Vps51, Mocs3, Ankrd61, Tns2, Arhgef40,
Qtrt1, Tgm1, Mzf1, Rnf126, Fnip2, Otud7a, Pdk2, Fbxl12, Fbxo46, Abhd17a, Pcdhgc5, Med15, Fbxw4, Plxnb2, Gpr37l1, Dbn1, Rpusd1, Zfp827, Crb2, Baiap2, Grin2a, Rplp2, Sptbn2, Bcan, Zhx3,
Csmd2, Fuz, Pfkfb2, Grik5, Uqcrc1, Ptpn23, Lsm14b, Ckb, Rnf112, Brat1, Zc3h7b, Rela, Ints1, Oplah, Tkt, Zfp598, Cabin1, Grk6, Shisa7, Sin3b, Phlpp1, Siglec1, Ankrd13b, Huwe1, Tmem63b,
Shank2, ZNF384, Rere, Zfp341, Shkbp1, Plekhg4, Ttyh1, Rps27a, Klc3, Ttll12, Nckap5l, Angptl7, Tmem132a, Plxnd1, Pkd2, Ppfia1, Pi4ka, Mrtfa, Afdn, Trpc4ap, Zzef1, Ncoa3, Fem1a, Kcnh3, Obsl1,
Agpat1, Zfp579, Gga3, Tcf7l1, Ankrd52, Mau2, Usp20, Piezo1, Hsf1, Slc18a3, Med24, Sorl1, Igsf8, Ctnnd2, Ubr4, Gaa, Clstn3, Acad10, Cacna2d2, Zfp687, Sec31a, Ncam1, Trabd, Rpl10a, Wnt2b,
Nos1, Megf8, Kcnk2, Gpaa1, Ogdhl, Spock2, Zfr2, Inppl1, Golga2, Unc5b, Mllt1, Usp50, Celf3, Fam20c, Grn, Prpf8, Sirt7, Cntd1, Noc2l, Numa1, Kcnj11, Abhd2, Tmc4, Slc12a4, Tnfrsf4,
Coro1b, L3mbtl1, Speg, Lonp1, Fryl, Map1s, Gpr6, Dot1l, Prrc2b, Acvr2b, Lonrf1, Rtl6, Abr, Pacs2, Ppp2r1a, Fstl4, Kank2, Htr6, Itpr3, Zbtb17, Nfkb2, Sorcs2, Sptbn4, Comt, Cbarp,
Lef1, Bcar1, Smarca4, Rptor, Sipa1l3, Zdhhc1, Dcaf15, Slc18a1, Jund, Dnpep, Rgs11, Sez6, Begain, Gas2l1, Kcng1, Ulk4, Wdr7, Brd4, Cimip2a, Leng8, Nav2, Cherp, Pex6, Lrfn4, Son,
Ulk1, Nbeal2, Chst2, Lemd2, Dcakd, Xpo6, Sgsm3, Gtpbp6, Zfp574, Agap3, Nkx2-2, Cnot3, Tbl3, Plppr3, Map3k11, Ptprs, Cspg4, Romo1, Dctn1, Nfrkb, Rgma, Asphd1, Mink1, Sardh, Dhx30,
Unc45a, Kif17, Rbck1, Sgf29, Kcnj4, Tpbgl, Actl6b, Ap2a1, Man2b2, Bckdha, Rusc2, Lmf1, Ptk2b, Lrrc7, Cyp2u1, Xab2, Kdm4b, Shc4
